Organism: Homo sapiens
Source: Harmonizome dataset CMAP Signatures of Differentially Expressed Genes for Small Molecules
Set type: small molecule perturbation
Association: gene-small molecule associations by differential expression of gene following small molecule perturbation
Measurement: gene expression by microarray

Increased expression (99):
- AGAP2 (ArfGAP with GTPase domain, ankyrin repeat and PH domain 2)
- AKAP8L (A-kinase anchoring protein 8 like)
- ANXA2P3 (annexin A2 pseudogene 3)
- AQP1 (aquaporin 1 (Colton blood group))
- ART1 (ADP-ribosyltransferase 1)
- AXL (AXL receptor tyrosine kinase)
- CA5B (carbonic anhydrase 5B)
- CD34 (CD34 molecule)
- CD40 (CD40 molecule)
- CDK3 (cyclin dependent kinase 3)
- CEMP1 (cementum protein 1)
- CEP162 (centrosomal protein 162)
- CIDEB (cell death inducing DFFA like effector b)
- CLCA2 (chloride channel accessory 2)
- CLTA (clathrin light chain A)
- COL9A3 (collagen type IX alpha 3 chain)
- CPNE7 (copine 7)
- CTH (cystathionine gamma-lyase)
- CYP7B1 (cytochrome P450 family 7 subfamily B member 1)
- CYTH1 (cytohesin 1)
- DHODH (dihydroorotate dehydrogenase (quinone))
- DIO2 (iodothyronine deiodinase 2)
- DLGAP1 (DLG associated protein 1)
- DOK3 (docking protein 3)
- EMC3 (ER membrane protein complex subunit 3)
- EPM2A (EPM2A glucan phosphatase, laforin)
- ERO1B (endoplasmic reticulum oxidoreductase 1 beta)
- FBLN1 (fibulin 1)
- FGD1 (FYVE, RhoGEF and PH domain containing 1)
- FNTB (farnesyltransferase, CAAX box, subunit beta)
- FOSL2 (FOS like 2, AP-1 transcription factor subunit)
- FPR1 (formyl peptide receptor 1)
- G6PC2 (glucose-6-phosphatase catalytic subunit 2)
- GALC (galactosylceramidase)
- GALR2 (galanin receptor 2)
- GDF10 (growth differentiation factor 10)
- GPR15 (G protein-coupled receptor 15)
- H4C6 (H4 clustered histone 6)
- HHAT (hedgehog acyltransferase)
- HROB (homologous recombination factor with OB-fold)
- IGL (immunoglobulin lambda locus)
- KCNE2 (potassium voltage-gated channel subfamily E regulatory subunit 2)
- KCNS1 (potassium voltage-gated channel modifier subfamily S member 1)
- KIAA0509
- KIF25 (kinesin family member 25)
- KIR2DL1 (killer cell immunoglobulin like receptor, two Ig domains and long cytoplasmic tail 1)
- KIT (KIT proto-oncogene, receptor tyrosine kinase)
- L3MBTL1 (L3MBTL histone methyl-lysine binding protein 1)
- LBP (lipopolysaccharide binding protein)
- LINC02249 (long independently transcribed non-coding RNA 2249)
- MAL (mal, T cell differentiation protein (MAL blood group))
- MAP1A (microtubule associated protein 1A)
- MVK (mevalonate kinase)
- MYLK (myosin light chain kinase)
- NDUFA5 (NADH:ubiquinone oxidoreductase subunit A5)
- NEU3 (neuraminidase 3)
- NEURL1 (neuralized E3 ubiquitin protein ligase 1)
- NRG1 (neuregulin 1)
- PACRG (parkin coregulated)
- PCDHGA3 (protocadherin gamma subfamily A, 3)
- PIK3IP1 (phosphoinositide-3-kinase interacting protein 1)
- PITX1 (paired like homeodomain 1)
- PLAT (plasminogen activator, tissue type)
- PLCE1 (phospholipase C epsilon 1)
- PMFBP1 (polyamine modulated factor 1 binding protein 1)
- POMT2 (protein O-mannosyltransferase 2)
- PPP4R3A (protein phosphatase 4 regulatory subunit 3A)
- PRB1 (proline rich protein BstNI subfamily 1)
- PTPN21 (protein tyrosine phosphatase non-receptor type 21)
- RAB11B (RAB11B, member RAS oncogene family)
- RGS14 (regulator of G protein signaling 14)
- RIMS2 (regulating synaptic membrane exocytosis 2)
- RNF39 (ring finger protein 39)
- RNF43 (ring finger protein 43)
- RUSC2 (RUN and SH3 domain containing 2)
- SCN10A (sodium voltage-gated channel alpha subunit 10)
- SDHB (succinate dehydrogenase complex iron sulfur subunit B)
- SELP (selectin P)
- SEMA4F (ssemaphorin 4F)
- SEMA6D (semaphorin 6D)
- SIGLEC8 (sialic acid binding Ig like lectin 8)
- SIRT5 (sirtuin 5)
- SLA (Src like adaptor)
- SPIB (Spi-B transcription factor)
- SSTR4 (somatostatin receptor 4)
- SSX3 (SSX family member 3)
- SVIL (supervillin)
- TASL (TLR adaptor interacting with endolysosomal SLC15A4)
- TCN1 (transcobalamin 1)
- TLR8 (toll like receptor 8)
- TMEM144 (transmembrane protein 144)
- TPMT (thiopurine S-methyltransferase)
- TSC2 (TSC complex subunit 2)
- TSC22D2 (TSC22 domain family member 2)
- TTC39A (tetratricopeptide repeat domain 39A)
- WHRN (whirlin)
- WNT6 (Wnt family member 6)
- ZFP36L2 (ZFP36 like 2 zinc finger CCCH-type)
- ZNF532 (zinc finger protein 532)

Decreased expression (99):
- A4GALT (alpha 1,4-galactosyltransferase (P1PK blood group))
- ABHD18 (abhydrolase domain containing 18)
- ACTR3B (actin related protein 3B)
- ADM (adrenomedullin)
- ALDH1A3 (aldehyde dehydrogenase 1 family member A3)
- ALOX15 (arachidonate 15-lipoxygenase)
- ARC (activity regulated cytoskeleton associated protein)
- ASPN (asporin)
- ATAD5 (ATPase family AAA domain containing 5)
- BRAF (B-Raf proto-oncogene, serine/threonine kinase)
- CAPN15 (calpain 15)
- CCP110 (centriolar coiled-coil protein 110)
- CDH10 (cadherin 10)
- CLCF1 (cardiotrophin like cytokine factor 1)
- CLDN17 (claudin 17)
- CNKSR1 (connector enhancer of kinase suppressor of Ras 1)
- CNNM1 (cyclin and CBS domain divalent metal cation transport mediator 1)
- CORO2A (coronin 2A)
- CRLF1 (cytokine receptor like factor 1)
- CUL9 (cullin 9)
- CYP1A1 (cytochrome P450 family 1 subfamily A member 1)
- CYP2R1 (cytochrome P450 family 2 subfamily R member 1)
- DCAF13 (DDB1 and CUL4 associated factor 13)
- DNAH17 (dynein axonemal heavy chain 17)
- DOK5 (docking protein 5)
- EGFL7 (EGF like domain multiple 7)
- FAM114A2 (family with sequence similarity 114 member A2)
- FBXO31 (F-box protein 31)
- FBXW7 (F-box and WD repeat domain containing 7)
- GALK1 (galactokinase 1)
- GNG4 (G protein subunit gamma 4)
- H1-5 (H1.5 linker histone, cluster member)
- HNRNPA3P1 (heterogeneous nuclear ribonucleoprotein A3 pseudogene 1)
- HOXB2 (homeobox B2)
- IL12RB1 (interleukin 12 receptor subunit beta 1)
- INCENP (inner centromere protein)
- INO80D (INO80 complex subunit D)
- KRT13 (keratin 13)
- LAMP3 (lysosome associated membrane protein 3)
- LOC100131532 (uncharacterized LOC100131532)
- LZTS3 (leucine zipper tumor suppressor family member 3)
- MACF1 (microtubule actin crosslinking factor 1)
- MAGI1 (membrane associated guanylate kinase, WW and PDZ domain containing 1)
- MAP3K14 (mitogen-activated protein kinase kinase kinase 14)
- MAP3K2 (mitogen-activated protein kinase kinase kinase 2)
- MED9 (mediator complex subunit 9)
- METTL25B (methyltransferase like 25B)
- MUC3A (mucin 3A, cell surface associated)
- NAGPA (N-acetylglucosamine-1-phosphodiester alpha-N-acetylglucosaminidase)
- NECTIN3 (nectin cell adhesion molecule 3)
- NELL2 (neural EGFL like 2)
- NOS1AP (nitric oxide synthase 1 adaptor protein)
- OPRPN (opiorphin prepropeptide)
- OR7E47P (olfactory receptor family 7 subfamily E member 47 pseudogene)
- P2RY1 (purinergic receptor P2Y1)
- PADI1 (peptidyl arginine deiminase 1)
- PCSK7 (proprotein convertase subtilisin/kexin type 7)
- PGPEP1 (pyroglutamyl-peptidase I)
- PLA2G4C (phospholipase A2 group IVC)
- PLEKHA6 (pleckstrin homology domain containing A6)
- PLEKHO1 (pleckstrin homology domain containing O1)
- PRDM14 (PR/SET domain 14)
- PRPH (peripherin)
- PRSS16 (serine protease 16)
- PRSS50 (serine protease 50)
- PTPRU (protein tyrosine phosphatase receptor type U)
- RAB11FIP5 (RAB11 family interacting protein 5)
- RAB23 (RAB23, member RAS oncogene family)
- RAB3A (RAB3A, member RAS oncogene family)
- RHBDF2 (rhomboid 5 homolog 2)
- RNF19A (ring finger protein 19A, RBR E3 ubiquitin protein ligase)
- RPS17P5 (ribosomal protein S17 pseudogene 5)
- SEMA4A (semaphorin 4A)
- SFRP5 (secreted frizzled related protein 5)
- SLC17A5 (solute carrier family 17 member 5)
- SNIP1 (Smad nuclear interacting protein 1)
- SSPN (sarcospan)
- STON1 (stonin 1)
- SUZ12P1 (SUZ12 pseudogene 1)
- TCTN1 (tectonic family member 1)
- TESK1 (testis associated actin remodelling kinase 1)
- TMCC2 (transmembrane and coiled-coil domain family 2)
- TOM1 (target of myb1 membrane trafficking protein)
- TRAPPC14 (trafficking protein particle complex subunit 14)
- UNC119 (unc-119 lipid binding chaperone)
- UNC93B1 (unc-93B1 regulator of TLR signaling)
- VASH2 (vasohibin 2)
- VEZT (vezatin, adherens junctions transmembrane protein)
- VGF (VGF nerve growth factor inducible)
- WLS (Wnt ligand secretion mediator)
- ZFHX3 (zinc finger homeobox 3)
- ZNF254 (zinc finger protein 254)
- ZNF324 (zinc finger protein 324)
- ZNF37BP (zinc finger protein 37B, pseudogene)
- ZNF428 (zinc finger protein 428)
- ZNF442 (zinc finger protein 442)
- ZNF623 (zinc finger protein 623)
- ZNF768 (zinc finger protein 768)
- ZSWIM1 (zinc finger SWIM-type containing 1)

Gene list: flurbiprofen-6472
